# famprofazone-4309

Organism: Homo sapiens
Source: Harmonizome dataset CMAP Signatures of Differentially Expressed Genes for Small Molecules
Set type: small molecule perturbation
Association: gene-small molecule associations by differential expression of gene following small molecule perturbation
Measurement: gene expression by microarray

Increased expression (100):
AMHR2, ALK, LILRB2, COL1A2, CHRNB1, DNAJB5, PDPN, HSPG2, SAPCD1, IL9R, AHSP, DKFZP434C153, SHMT1, GSTT4, MT4, MGC2889, HMGA1, MYCN, B3GNT4, OXCT2, BORCS6, MADCAM1, PTGIS, PLK3, IQSEC2,
NEUROD4, CDX1, MAP3K1, SYDE1, OSBPL7, ADGRG1, ANGPTL2, MED25, ARHGDIA, CDK10, SUPT6H, SMARCD1, SLC7A9, CSNK1E, TNFRSF9, PAPPA2, ULBP1, ADRA2B, PHLDA1, COL6A1, MAP2K7, CTSZ, KCNMA1, NHERF2, TUBA3C,
TRAPPC9, SNX29, POFUT2, GPR157, PDE4A, C4BPA, TRIM3, SULF1, ADGRL2, SH3BP2, DSCAM, SP140, SRD5A2, MAPRE3, YWHAE, RIC3, ATP2B4, MYO9B, IL32, CSHL1, NGF, XYLB, LILRB1, SPPL2B, HSF1,
CA12, FCGR2C, FGF1, ZNF710, CD4, FEZ2, KLF12, TNPO2, MAPK7, MUC3B, ATP6V0A2, RUNX1, CBS, RAB11B, HIP1, ANKRD2, RAP1GAP, GABARAPL3, PXN, RNF122, ABCA2, DRD5, CCL27, SPRR1B, BCL3

Decreased expression (100):
ABI3BP, ADGRB2, ANKRD36, ANXA10, ATAD5, AZI2, BEND5, BTBD8, C17orf75, C1R, CCNO, CEMIP, CENPO, CORT, CPAP, CREB5, CTSF, DDX6, DGCR11, DUSP8, EHF, EPN3, FAABTP, FBXW12, GATC,
GK3, GMEB1, GSTCD, GUSBP3, H1-3, H1-4, H2AC17, H4C3, HAUS6, IFI6, IFIT2, IKZF5, INTS6, KCNJ2, KIRREL1, LRRC37A4P, MANSC1, MATN3, MIS18BP1, MTHFD2L, MYL12A, NAP1L3, NFAT5, NKX3-2, NOL10,
NR1H3, NRTN, NT5C, NUDT13, NUP62CL, NUTF2, PADI1, PAFAH2, PER3, PGGT1B, PMCH, PPP1R9A, PPP4R3B, PRKAA2, PRKAB2, PTPRE, PTTG3P, RAB33B, RAB3IL1, RAD51AP1, RASSF8, RPS14P3, RSF1, SETD1B, SGTA,
SLC35F6, SLC9A7, SLC9A8, SMAD5, SMG1, SRD5A3, STAG3L4, TAF13, TANC2, TEAD1, TESK1, TINF2, TMA16, TMEM53, TRAPPC14, TUBA4B, TUT1, WDR41, ZFP30, ZNF141, ZNF215, ZNF480, ZNF669, ZNF76, ZNF862
